# VEZF1 (DataSet_02_179)

Organism: Homo sapiens
Source: KnockTF
Method: differential expression after knockdown or knockout of a transcription factor or cofactor; direction is not given

Most changed genes, in the source's order (500):
SNORA40, LSP1, PLEKHG3, RAG2, SPOCK1, JAML, PSORS1C1, DNAH6, RNF125, RNF112, PTPN14, ABCC8, CHI3L2, CHRNB4, MAGED4, UBASH3B, DPYSL3, CAMK2B, GTF2A1L, PLS3, HAVCR1, ZC3H12D, CCDC110, ZSCAN1, TNFSF12-TNFSF13,
NLRC5, TSTD1, FAT3, CDHR3, DIP2C, SOX10, KIF19, CD274, TMEM229B, STK32A, ANKRD18A, HSD17B2, RETREG1, HPGDS, OVCH1, ATP2B3, ATP2B2, FAM153A, HHIPL1, AOX1, ZNF793, LCN15, MYO3A, EPHA4, ACSM5,
SCARNA16, NPNT, ABI3BP, DPY19L2, TMEM63C, KRT27, CA7, NKAIN1, MEFV, SPTBN5, HP, XAF1, ESYT3, CLDN22, ERC2, PARVG, IL12RB1, SCN5A, MYRF-AS1, GCNT3, PAX5, PAG1, RNF222, SCAMP5, APOC4,
PMEPA1, ABCC6P1, RAX, ARAP2, NRP2, HTRA1, TREML4, ABCA9, RASAL3, ACP4, ZBTB7C, FBXW10B, GREB1L, PLEKHG4B, SH3RF3, ANO3, IFIT5, TLR7, ABCA4, EPHB2, WNT4, HAS1, FRY, LOC388242, GRM8,
SPAG8, CDK5R2, TLR1, APCDD1L, CAGE1, F3, NHSL1, DOCK10, PRKD1, KLF12, ITGA6, ARSL, SFTPB, PI15, PRKCG, ABCG1, UBL4B, HDAC9, ACSM4, SLC14A1, TMEM151A, EYS, MAGEA5P, SYNE1, PDGFRB,
A1CF, DDAH1, IQCF3, STPG4, PTH2, CELA2B, LAMC3, PLA2G4A, COL17A1, SGCB, FCER1G, NPR3, ME3, PDE9A, SHISAL1, ABRA, FLJ45079, EYA2, MYBPC2, TMEM121, RGPD8, PRKN, ABCB1, TRHR, ADCY2,
TSPAN1, ASB5, SLC36A2, LAMB4, GLRA3, ATP10D, ADCY5, CRIM1, TTYH1, GCNT1, ITK, MAGEA10, SERPINF2, CXADR, TMEM121B, CDKL5, EBF1, TFDP3, GGT6, SLC4A9, ANGPT2, RNF144B, ARHGEF4, PLLP, CD79A,
FFAR3, ARHGEF33, TNS3, CLEC18A, BMP6, CASP14, ATP13A4, SMO, LRRC49, SERPINA10, SORCS2, TMEM26, PEG3, LAMA3, EFCAB5, CHST6, KCNA7, LIPA, TSPAN11, GPR143, IGF2, MN1, B3GALT5, FAM169A, PPY,
BEST4, ZP1, SYNGR4, DENND2D, ENTPD8, ABCA10, PCP4L1, SH3RF1, DNAH7, WDFY4, COL20A1, KLHL35, EPHA10, CPLX3, ALX1, FBN3, TPRXL, IL3, CCDC146, RNF113B, ANTXRL, KLK4, PDK4, LILRB3, LRFN3,
CTSE, MPZL2, NR1I2, ROBO1, KCNJ10, H2AC21, XKR9, TSPAN6, KCNH1, KRT77, KCNJ12, OSM, TSHZ3, CDK14, P4HA3, CALR3, ALKAL2, EBF4, FRMD3, ANGPTL7, TIPE3, GDPD2, KIAA1671, RPL21P28, SPP1,
DGKI, SYCE1L, SPMAP2, SLC39A5, RSPH6A, SLIRP-OT1, ZNF382, UCN2, LILRA4, KRT1, CGN, SUSD5, CDYL2, IZUMO2, RUNX3, VIPR1, PROM2, CSF2, ADAM22, LAG3, CIMAP1C, CP, FOSB, VASH2, CAMK2N2,
LARGE1, ABCC9, RIMS1, CD209, GLRA2, GCM1, PPP2R2B, DNAI2, SLC26A9, RIMS2, F2, RIMBP2, CCDC70, MYOZ3, PLXNA4, ADAMTS7, PAQR5, LIX1, NCCRP1, STAT4, ITPKB, IL17RD, SCD5, SDK1, NMNAT2,
PGLYRP3, ABCA1, TRIM72, SLAIN1, SYS1-DBNDD2, IL2RA, SYT1, SCGN, ARHGEF5, DPEP1, SELENOV, COL25A1, SLC4A4, TBC1D29P, LRP3, ABCG4, FAM167A, FLJ21408, PLA2G2D, SLC26A7, LEP, CRYBB1, MBNL3, PPIL6, FZD3,
TFPI2, GRHL3, LIAT1, PRR5L, ZNF682, OMD, SEC14L4, CPNE5, DCN, SOX7, ABCC13, LOC221122, LOC340074, SULF2, CIMAP1B, BAIAP2L2, LHB, MTRNR2L3, GPX1, XIRP1, RFX4, NR4A3, CNGA3, PDE1C, ASB18,
LRRN4, GABRB1, APOF, TEK, FAM131B, LRFN5, LRIT2, TBC1D3C, FABP5P3, SNORA18, ZNF528, DSE, PROK1, CCL25, COL16A1, NKX3-1, EDA2R, CD247, ARMH1, CMTM2, ACTG2, AK5, PCNX2, PKHD1L1, CRTAC1,
ZBTB16, IGSF5, SPEM2, SLC22A13, GATA3, MARVELD3, CORIN, SP7, TNC, UBTD2, SPEF2, CNN3, TCL6, OR4F21, SPINK13, FOLR3, SRPX2, ANKRD44, DMRTB1, HRG, AMELX, TMTC1, PLEKHG6, FBLIM1, CLEC10A,
UTS2R, LOC641367, SPATA8, AKR1B10, CCNJL, CHRNB2, SPON1, XAGE3, CFAP144, C1orf220, FAM133A, SLIT3, MIP, FREM1, SPARCL1, PPP2R2C, NCAN, SLC4A8, DUSP6, ZFP91-CNTF, NINL, CIITA, SLC22A1, FAM186A, KIRREL3,
CALML6, BEST3, CGB1, ZNF516, DGKG, NPB, ADAM11, TREH, FAM110B, FAM43B, TMPRSS2, HTR3E, ALPK2, RYR3, SLC9A7, TLL2, THBS4, WDR38, SIT1, PDE7B, TSPYL5, SHISA9, CACNA1G, CHST5, RSPH10B,
KLK15, MAGEA11, SIGLEC15, MYH6, VSIG8, FOXN1, EYA4, CD48, ENPP2, TNFRSF18, TMPRSS6, LINC02908, CFAP65, ZFP28, GRIP2, GABRA2, PCDHGB5, RASGRF2, SPINT2, FGF5, SIGLEC9, FGF8, MYO1A, GNAO1, DCST2,
ESRP2, AMN, CLCN4, CDA, NDRG4, H3-5, ROCK1P1, GFPT2, CNDP1, FXYD4, NLRP3, TUBG2, EPB41L4A, TRIML2, HSD17B3, DAGLA, PDZD7, CD2, CALCR, FBXO16, HEATR4, SLC49A3, CFHR3, FIBCD1, FGG
